Clobetasol propionate_HT-29
Homo sapiens, Harmonizome dataset Tahoe Therapeutics Tahoe 100M Perturbation Atlas

Clobetasol propionate perturbation in HT-29 cell line (Tahoe Therapeutics)

Set type: drug perturbation
Association: gene-drug perturbation associations by differential expression of gene following drug perturbation
Measurement: gene expression by RNA-seq

Increased expression (100):
- TXNRD1 (thioredoxin reductase 1)
- GFPT1 (glutamine--fructose-6-phosphate transaminase 1)
- SCD (stearoyl-CoA desaturase)
- RAD21 (RAD21 cohesin complex component)
- PTK2 (protein tyrosine kinase 2)
- GCLC (glutamate-cysteine ligase catalytic subunit)
- ST3GAL1 (ST3 beta-galactoside alpha-2,3-sialyltransferase 1)
- B4GALT5 (beta-1,4-galactosyltransferase 5)
- EPS8 (EGFR pathway substrate 8, signaling adaptor)
- KRT18 (keratin 18)
- EIF3H (eukaryotic translation initiation factor 3 subunit H)
- NF1 (neurofibromin 1)
- ACACA (acetyl-CoA carboxylase alpha)
- PDIA3 (protein disulfide isomerase family A member 3)
- HSPA5 (heat shock protein family A (Hsp70) member 5)
- PATJ (PATJ crumbs cell polarity complex component)
- NSMCE2 (NSE2 SUMO ligase component of SMC5/6 complex)
- CANX (calnexin)
- PICALM (phosphatidylinositol binding clathrin assembly protein)
- PTPRK (protein tyrosine phosphatase receptor type K)
- HSP90B1 (heat shock protein 90 beta family member 1)
- LYZ (lysozyme)
- MAL2 (mal, T cell differentiation protein 2)
- ATXN1 (ataxin 1)
- BIRC6 (baculoviral IAP repeat containing 6)
- PTPN12 (protein tyrosine phosphatase non-receptor type 12)
- CD2AP (CD2 associated protein)
- HDLBP (high density lipoprotein binding protein)
- ABCC3 (ATP binding cassette subfamily C member 3)
- LMO7 (LIM domain 7)
- OGA (O-GlcNAcase)
- SMURF1 (SMAD specific E3 ubiquitin protein ligase 1)
- NECTIN2 (nectin cell adhesion molecule 2)
- KMT2C (lysine methyltransferase 2C)
- PCCA (propionyl-CoA carboxylase subunit alpha)
- WWC1 (WW and C2 domain containing 1)
- TRPS1 (transcriptional repressor GATA binding 1)
- PARP4 (poly(ADP-ribose) polymerase family member 4)
- ZMYM2 (zinc finger MYM-type containing 2)
- CLTC (clathrin heavy chain)
- IQGAP1 (IQ motif containing GTPase activating protein 1)
- FTH1 (ferritin heavy chain 1)
- ASAP2 (ArfGAP with SH3 domain, ankyrin repeat and PH domain 2)
- AKAP13 (A-kinase anchoring protein 13)
- ZFAND3 (zinc finger AN1-type containing 3)
- CALU (calumenin)
- ARHGEF12 (Rho guanine nucleotide exchange factor 12)
- GOLGA4 (golgin A4)
- PDZD8 (PDZ domain containing 8)
- TAF1D (TATA-box binding protein associated factor, RNA polymerase I subunit D)
- GCC2 (GRIP and coiled-coil domain containing 2)
- CHD7 (chromodomain helicase DNA binding protein 7)
- PCDHB16 (protocadherin beta 16)
- LRRFIP1 (LRR binding FLII interacting protein 1)
- KIAA0232 (KIAA0232)
- EPB41 (erythrocyte membrane protein band 4.1)
- USP3 (ubiquitin specific peptidase 3)
- ACSL3 (acyl-CoA synthetase long chain family member 3)
- PAN3 (poly(A) specific ribonuclease subunit PAN3)
- DGKH (diacylglycerol kinase eta)
- PSME4 (proteasome activator subunit 4)
- ABCG1 (ATP binding cassette subfamily G member 1)
- CDK13 (cyclin dependent kinase 13)
- TM9SF3 (transmembrane 9 superfamily member 3)
- TAX1BP1 (Tax1 binding protein 1)
- SLC7A1 (solute carrier family 7 member 1)
- CALR (calreticulin)
- STK24 (serine/threonine kinase 24)
- KDM3A (lysine demethylase 3A)
- PLAUR (plasminogen activator, urokinase receptor)
- TM4SF4 (transmembrane 4 L six family member 4)
- FAM135A (family with sequence similarity 135 member A)
- CCSER1 (coiled-coil serine rich protein 1)
- COG5 (component of oligomeric golgi complex 5)
- KDM6A (lysine demethylase 6A)
- DNM2 (dynamin 2)
- PDIA4 (protein disulfide isomerase family A member 4)
- AFDN (afadin, adherens junction formation factor)
- ANXA2 (annexin A2)
- TAS2R14 (taste 2 receptor member 14)
- IARS1 (isoleucyl-tRNA synthetase 1)
- NFIA (nuclear factor I A)
- EIF4G3 (eukaryotic translation initiation factor 4 gamma 3)
- USP54 (ubiquitin specific peptidase 54)
- MBNL2 (muscleblind like splicing regulator 2)
- PGK1 (phosphoglycerate kinase 1)
- DST (dystonin)
- FNDC3A (fibronectin type III domain containing 3A)
- FNIP1 (folliculin interacting protein 1)
- FNBP4 (formin binding protein 4)
- ROCK2 (Rho associated coiled-coil containing protein kinase 2)
- ANKHD1 (ankyrin repeat and KH domain containing 1)
- COPB1 (coat protein complex I subunit beta 1)
- OSBPL10 (oxysterol binding protein like 10)
- ANKIB1 (ankyrin repeat and IBR domain containing 1)
- DHX15 (DEAH-box helicase 15)
- ARHGAP29 (Rho GTPase activating protein 29)
- UBAC2 (UBA domain containing 2)
- UGT1A6 (UDP glucuronosyltransferase family 1 member A6)
- TJP2 (tight junction protein 2)

Decreased expression (100):
- GAPDH (glyceraldehyde-3-phosphate dehydrogenase)
- ADARB1 (adenosine deaminase RNA specific B1)
- RPLP1 (ribosomal protein lateral stalk subunit P1)
- RPS6 (ribosomal protein S6)
- RPS19 (ribosomal protein S19)
- INTS6 (integrator complex subunit 6)
- ZSWIM6 (zinc finger SWIM-type containing 6)
- EGR1 (early growth response 1)
- POTEF (POTE ankyrin domain family member F)
- RPL23 (ribosomal protein L23)
- CYP3A5 (cytochrome P450 family 3 subfamily A member 5)
- TPT1 (tumor protein, translationally-controlled 1)
- FTL (ferritin light chain)
- RPS8 (ribosomal protein S8)
- RPLP2 (ribosomal protein lateral stalk subunit P2)
- FOSB (FosB proto-oncogene, AP-1 transcription factor subunit)
- RPL9 (ribosomal protein L9)
- TMSB10 (thymosin beta 10)
- HSP90AA1 (heat shock protein 90 alpha family class A member 1)
- KRT20 (keratin 20)
- TNFRSF21 (TNF receptor superfamily member 21)
- MYH14 (myosin heavy chain 14)
- NDRG1 (N-myc downstream regulated 1)
- MCL1 (MCL1 apoptosis regulator, BCL2 family member)
- RPL35A (ribosomal protein L35a)
- RPL34 (ribosomal protein L34)
- TRIB1 (tribbles pseudokinase 1)
- ACTG1 (actin gamma 1)
- RPL28 (ribosomal protein L28)
- RPS16 (ribosomal protein S16)
- SMAD3 (SMAD family member 3)
- PRELID2 (PRELI domain containing 2)
- RPS12 (ribosomal protein S12)
- AREG (amphiregulin)
- RPS13 (ribosomal protein S13)
- ABTB2 (ankyrin repeat and BTB domain containing 2)
- ERO1A (endoplasmic reticulum oxidoreductase 1 alpha)
- RPS3 (ribosomal protein S3)
- JUN (Jun proto-oncogene, AP-1 transcription factor subunit)
- RPL37A (ribosomal protein L37a)
- RPL21 (ribosomal protein L21)
- RPL31 (ribosomal protein L31)
- RPS11 (ribosomal protein S11)
- GNAS (GNAS complex locus)
- VCL (vinculin)
- PLOD2 (procollagen-lysine,2-oxoglutarate 5-dioxygenase 2)
- APLP2 (amyloid beta precursor like protein 2)
- RPL13A (ribosomal protein L13a)
- LAMA4 (laminin subunit alpha 4)
- RPL5 (ribosomal protein L5)
- RPS17 (ribosomal protein S17)
- GPRC5A (G protein-coupled receptor class C group 5 member A)
- RPL11 (ribosomal protein L11)
- NCEH1 (neutral cholesterol ester hydrolase 1)
- RPS24 (ribosomal protein S24)
- ATP5F1E (ATP synthase F1 subunit epsilon)
- TOP2A (DNA topoisomerase II alpha)
- S100A10 (S100 calcium binding protein A10)
- RPS4X (ribosomal protein S4 X-linked)
- LOC112694756 (uncharaterized LOC112694756)
- RPL36 (ribosomal protein L36)
- ERN1 (endoplasmic reticulum to nucleus signaling 1)
- PKM (pyruvate kinase M1/2)
- LOC102724023 (glutamine amidotransferase class 1 domain containing 3B)
- RPS14 (ribosomal protein S14)
- RPS23 (ribosomal protein S23)
- GLS2 (glutaminase 2)
- IMMP2L (inner mitochondrial membrane peptidase subunit 2)
- VIM (vimentin)
- HMGB1 (high mobility group box 1)
- SERPINA1 (serpin family A member 1)
- RPS5 (ribosomal protein S5)
- RPLP0 (ribosomal protein lateral stalk subunit P0)
- RPL27 (ribosomal protein L27)
- RPS29 (ribosomal protein S29)
- RPS2 (ribosomal protein S2)
- NABP1 (nucleic acid binding protein 1)
- SPTAN1 (spectrin alpha, non-erythrocytic 1)
- RPS21 (ribosomal protein S21)
- RPL35 (ribosomal protein L35)
- PRR5L (proline rich 5 like)
- TM4SF1 (transmembrane 4 L six family member 1)
- MT2A (metallothionein 2A)
- RPL37 (ribosomal protein L37)
- RPL7A (ribosomal protein L7a)
- FOXO3 (forkhead box O3)
- ERRFI1 (ERBB receptor feedback inhibitor 1)
- RPL19 (ribosomal protein L19)
- SLC38A2 (solute carrier family 38 member 2)
- GSN (gelsolin)
- PPDPF (pancreatic progenitor cell differentiation and proliferation factor)
- ELF3 (E74 like ETS transcription factor 3)
- MAML2 (mastermind like transcriptional coactivator 2)
- RPL17-C18orf32 (RPL17-C18orf32 readthrough)
- LMNA (lamin A/C)
- CEMIP2 (cell migration inducing hyaluronidase 2)
- VMP1 (vacuole membrane protein 1)
- KRT19 (keratin 19)
- GBE1 (1,4-alpha-glucan branching enzyme 1)
- RPS25 (ribosomal protein S25)
